Organism: Homo sapiens
Source: Enrichr library LINCS L1000 Chem Pert
Set type: genes differentially expressed after treatment with a drug or compound
Resource: https://clue.io/

Up-regulated or higher (122):
ACTA2, ADAMTS5, AHNAK, AKAP12, AMDHD2, ANK3, ANKRD36B, ARAP2, ARHGAP6, ATP5F1D, BPHL, CAMLG, CCN2, CCNB1IP1, CCND1, CCNG2, CDC42BPA, CDK19, CDK7, CDKN1A, CIRBP, CITED2, CNPPD1, COCH, COL11A1,
COL9A2, CSGALNACT1, CYRIA, DNAJB2, DRC9, DUSP6, EIF3G, F13A1, F2R, FAM171A1, FAS, FNBP1, FOSB, FOXD1, FXR1, FXYD2, FZD7, GAA, GABRP, GALNT11, GDF15, GLS, GOLGA8A, GPR137B, GPX4,
GSN, H2AC25, HMGA2, IGBP1, IGFBP1, IMPDH2, IRS2, ITPR3, JUND, KCNN4, KLHL21, KLHL24, LETMD1, LGALS3, LOC399491, MAP4K4, MCOLN3, MDFIC, ME3, MMP7, MYO5A, MZT2A, MZT2B, N4BP2L1, NCF2,
NCK2, NID2, NOTCH2NLA, NPC1, NPDC1, NPIPA1, NT5E, OPTN, PDGFC, PILRB, PKD1P1, PNMA8A, PSD3, PXDC1, RAB29, RAB31, RBKS, RHOF, RORA, RPL36, RRAGC, RRAGD, SECISBP2L, SH3BP5, SIDT2,
SNCA, SNHG32, SOD2, SPATA20, SRC, ST13, STX1A, SULT1C2, SYNGR3, TFF1, TFPI2, TM4SF1, TPP1, TRAK2, TTC3, TUBB2A, USP9X, VCAN, VNN1, VPS51, WDR13, ZNF277

Down-regulated or lower (115):
- SLC16A3 (solute carrier family 16 member 3)
- BNIP3 (BCL2 interacting protein 3)
- MCM2 (minichromosome maintenance complex component 2)
- CYCS (cytochrome c, somatic)
- CCL2 (C-C motif chemokine ligand 2)
- NAT1 (N-acetyltransferase 1)
- SDF2L1 (stromal cell derived factor 2 like 1)
- PFKFB3 (6-phosphofructo-2-kinase/fructose-2,6-biphosphatase 3)
- STAT1 (signal transducer and activator of transcription 1)
- ZWINT (ZW10 interacting kinetochore protein)
- CDC6 (cell division cycle 6)
- SPTSSA (serine palmitoyltransferase small subunit A)
- ALDH3A1 (aldehyde dehydrogenase 3 family member A1)
- SLC7A11 (solute carrier family 7 member 11)
- CXCL10 (C-X-C motif chemokine ligand 10)
- PHGDH (phosphoglycerate dehydrogenase)
- CSRP2 (cysteine and glycine rich protein 2)
- RGS1 (regulator of G protein signaling 1)
- ID1 (inhibitor of DNA binding 1)
- FOLR1 (folate receptor alpha)
- LMNB1 (lamin B1)
- SDC1 (syndecan 1)
- CXCL9 (C-X-C motif chemokine ligand 9)
- SLC7A5 (solute carrier family 7 member 5)
- GCLC (glutamate-cysteine ligase catalytic subunit)
- KCNK3 (potassium two pore domain channel subfamily K member 3)
- C3 (complement C3)
- S100A8 (S100 calcium binding protein A8)
- CETN2 (centrin 2)
- EPHX1 (epoxide hydrolase 1)
- MFAP4 (microfibril associated protein 4)
- SKP2 (S-phase kinase associated protein 2)
- POLE2 (DNA polymerase epsilon 2, accessory subunit)
- IGL (immunoglobulin lambda locus)
- AKR1C3 (aldo-keto reductase family 1 member C3)
- TIMELESS (timeless circadian regulator)
- YARS1 (tyrosyl-tRNA synthetase 1)
- HMGCS1 (3-hydroxy-3-methylglutaryl-CoA synthase 1)
- JCHAIN (joining chain of multimeric IgA and IgM)
- IGKC (immunoglobulin kappa constant)
- EIF4EBP1 (eukaryotic translation initiation factor 4E binding protein 1)
- PDIA6 (protein disulfide isomerase family A member 6)
- CENPU (centromere protein U)
- P3H2 (prolyl 3-hydroxylase 2)
- LIMCH1 (LIM and calponin homology domains 1)
- CYP4B1 (cytochrome P450 family 4 subfamily B member 1)
- SCGB2A1 (secretoglobin family 2A member 1)
- TACSTD2 (tumor associated calcium signal transducer 2)
- PELI1 (pellino E3 ubiquitin protein ligase 1)
- CDC7 (cell division cycle 7)
- MCM3 (minichromosome maintenance complex component 3)
- CDK2 (cyclin dependent kinase 2)
- SEL1L3 (SEL1L family member 3)
- LRRC59 (leucine rich repeat containing 59)
- MCM6 (minichromosome maintenance complex component 6)
- MCM5 (minichromosome maintenance complex component 5)
- GINS2 (GINS complex subunit 2)
- GALNT3 (polypeptide N-acetylgalactosaminyltransferase 3)
- HAT1 (histone acetyltransferase 1)
- ALDH2 (aldehyde dehydrogenase 2 family member)
- PFN2 (profilin 2)
- SERINC5 (serine incorporator 5)
- CPB1 (carboxypeptidase B1)
- EGLN3 (egl-9 family hypoxia inducible factor 3)
- CELSR1 (cadherin EGF LAG seven-pass G-type receptor 1)
- ATP1B1 (ATPase Na+/K+ transporting subunit beta 1)
- AUTS2 (activator of transcription and developmental regulator AUTS2)
- MARS1 (methionyl-tRNA synthetase 1)
- PPP1R3C (protein phosphatase 1 regulatory subunit 3C)
- PCNA (proliferating cell nuclear antigen)
- KIF20A (kinesin family member 20A)
- MLEC (malectin)
- CDC25A (cell division cycle 25A)
- CKAP4 (cytoskeleton associated protein 4)
- EMP2 (epithelial membrane protein 2)
- AKR1C2 (aldo-keto reductase family 1 member C2)
- TARS1 (threonyl-tRNA synthetase 1)
- SQLE (squalene epoxidase)
- NME1 (NME/NM23 nucleoside diphosphate kinase 1)
- TAGLN (transgelin)
- IGHM (immunoglobulin heavy constant mu)
- PDIA3 (protein disulfide isomerase family A member 3)
- COL1A2 (collagen type I alpha 2 chain)
- PDIA4 (protein disulfide isomerase family A member 4)
- SLPI (secretory leukocyte peptidase inhibitor)
- SUB1 (SUB1 regulator of transcription)
- MTHFD2 (methylenetetrahydrofolate dehydrogenase (NADP+ dependent) 2, methenyltetrahydrofolate cyclohydrolase)
- IL1R2 (interleukin 1 receptor type 2)
- MLLT11 (MLLT11 transcription factor 7 cofactor)
- DTL (denticleless E3 ubiquitin protein ligase adapter)
- MYCBP (MYC binding protein)
- LAPTM4B (lysosomal protein transmembrane 4 beta)
- TK1 (thymidine kinase 1)
- GINS1 (GINS complex subunit 1)
- DUT (deoxyuridine triphosphatase)
- TMEM97 (transmembrane protein 97)
- FEN1 (flap structure-specific endonuclease 1)
- CADM1 (cell adhesion molecule 1)
- RRM2 (ribonucleotide reductase regulatory subunit M2)
- DHCR24 (24-dehydrocholesterol reductase)
- HSPA5 (heat shock protein family A (Hsp70) member 5)
- MTRR (5-methyltetrahydrofolate-homocysteine methyltransferase reductase)
- PCOLCE2 (procollagen C-endopeptidase enhancer 2)
- CTSZ (cathepsin Z)
- PLOD2 (procollagen-lysine,2-oxoglutarate 5-dioxygenase 2)
- CYB5A (cytochrome b5 type A)
- GALE (UDP-galactose-4-epimerase)
- MYBL2 (MYB proto-oncogene like 2)
- CTSC (cathepsin C)
- AKR1C1 (aldo-keto reductase family 1 member C1)
- DDIT4 (DNA damage inducible transcript 4)
- KRT5 (keratin 5)
- WARS1 (tryptophanyl-tRNA synthetase 1)
- TUBG1 (tubulin gamma 1)
- ASNS (asparagine synthetase (glutamine-hydrolyzing))

Gene set: LJP005 HS578T 24H-NVP-BEZ235-10
